Gene list: Enhancer Reprogramming Pancreatic Metastasis GSE99310 1
Species: Homo sapiens
Database: Enrichr library RNAseq Automatic GEO Signatures Human
Study: GSE99310
Set type: genes differentially expressed between conditions of a GEO RNA-seq study

Up-regulated or higher (250):
AARS1 ABCA1 ABCC1 ABCC3 AGRN AHSA2P ALDH1A1 ALDH3B1 ANKRD10 ANKZF1 ANP32A ARAP1 ARL6IP4 ASS1 ATF4 ATOX1 ATXN2L AXL BASP1 BHLHE41 BNIP3 BRI3 BST2 C1R C1S
C3 CALR CAPN12 CARS2 CBLB CCDC9B CCNL2 CD74 CDC25B CDK5RAP2 CDK5RAP3 CEBPB CEMP1 CES1 CES1P1 CHCHD10 CHD3 CLCN7 CLSTN3 CLVS1 COL16A1 COL18A1 COL4A5 COL6A1 COL6A2
COL7A1 CREG1 CSF1 CTB-50L17.10 CTSD CUEDC1 CXXC5 CYP27A1 D2HGDH DAAM1 DAZAP1 DBN1 DCAF8 DDIT4 DDX17 DHRS3 DTX4 DVL1 EEF1G EHMT2 ENO2 EPHX1 ERP29 ETV4 EVA1C
FADS3 FAM20C FAM3C FASTK FBXL19 FBXO2 FER1L4 FGFRL1 FKBP10 FKBP2 FLNA FLNC FMNL1 FTH1 FYB1 GABRE GANAB GATD1 GIGYF1 GSTP1 H1-10 HCFC1R1 HHIPL2 HLA-A HLA-B
HLA-DRB1 HMG20B HMGA1 HMGN2 HPD HSP90B1 HSPG2 HTRA3 ID1 IDH1 IDH2 IER5L IGFBP6 IGFN1 IL17RE IL20RB IRX3 ITGA3 ITGB4 KCNN4 KHSRP KLHDC3 L1CAM LAMP1 LDLRAD2
LIMCH1 LRFN4 LRP1 LRRC61 LTBP3 MAP7D1 MDK MELTF MICALL2 MLLT6 MMP2 MRNIP MSX1 MT1E MT1F MT1G MT1H MT1X MT2A MXRA8 MYL6B NADK NASP NCOR2 NDRG1
NDUFV1 NFIC NHSL3 NIBAN2 NINJ1 NME4 NNMT NOTCH3 NRP2 NUCKS1 NUMA1 NUPR1 OBSCN OGT PABPN1 PBX2 PBXIP1 PC PCGF2 PDLIM4 PFKFB4 PFKL PGGHG PGM1 PGRMC2
PKDCC PLAU PLEKHA2 PLOD1 PLXND1 POLR2A PRNP PTK7 PTMS PTPRJ QPRT RAB13 RAP1GAP RASD2 RBP1 RP11-231C14.4 RP11-295K3.1 RP11-466H18.1 RPL27A RPL34 RPL36A-HNRNPH2 RPL3P4 RPL9 RPLP2 RPS2
RTEL1 S100A2 SCD SDC3 SEMA3B SHC1 SLC16A3 SLC23A2 SLC2A4RG SLC6A8 SMOX SNCG SOX12 SPAG4 SPATA20 SPECC1 SRC SREBF1 SRRM2 STMN3 STRA6 SULT1A1 SULT1A2 SULT1A3 TAF15
TBC1D3L TGFBI TGM2 TIMP2 TLE3 TMEM9 TNFRSF1A TNFRSF6B TOX2 TSKU TTYH3 UBALD2 UCN2 ULK1 UNC93B1 UQCC2 VEGFB VIM VSIG10L ZBED10P ZCCHC24 ZMIZ2 ZNF385A ZNF692 ZNF703

Down-regulated or lower (250):
ABHD2, ABLIM1, AC010970.2, ACTB, ACTG1, ADAMTS1, ADAMTS15, AGR2, AHSA1, AIMP2, AKAP12, AKR1B10, AKR1B15, ALCAM, ALDH3A1, AMOTL2, ANKRD1, ANXA5, APOBEC3B, ARF4, ARHGDIB, ARL2BP, ARPC2, ATP1B3, ATP6V1D,
AZIN1, BAG3, BATF, BCAT1, BIRC3, BZW1, C11orf24, C19orf33, CALM1, CALM2, CAP1, CBFB, CBR3, CCDC86, CCL5, CCN1, CCN2, CCT6A, CD109, CD55, CD59, CD9, CDKN1A, CLDN1, CLTB,
CNN2, COPB1, CRIP1, CRIP2, CSF2, CTSL, CYP1B1, CYSTM1, DBNDD2, DDAH1, DDX21, DHRS9, DKK1, DNAJA1, DR1, DSP, DSTN, DUSP1, DUSP5, DYNLL1, EBNA1BP2, EEF1A2, EGFR, EGR1, EIF4G2,
EIF5, ELF3, EMP1, EPHA2, EPHB6, ERRFI1, ETFA, EZR, F3, FA2H, FAM177A1, FHL2, FLNB, FSCN1, FSTL3, FXYD3, GBP1, GCLM, GDF15, GHITM, GLA, GPR176, GPRC5A, GPRC5B, GPX2,
GSN, GSPT1, HSP90AA1, HSP90AB1, HSPA1A, HSPA1B, HSPA8, HSPH1, IDS, IFT25, IGFBP3, IL2RG, IL6ST, IMPDH1, ISG15, ISG20, ITGB2, JAG1, JPT1, JUP, KCNK6, KCTD5, KDELR3, KLF4, KRT17,
KRT18, KRT19, KRT7, KRT8, LAMC2, LBH, LGALS3, LGMN, LMO7, LRRC59, LRRC8A, MAL2, MALL, MAPRE2, MGST3, MISP, MLPH, MT-ATP6, MT-CO1, MT-CO2, MT-CO3, MT-CYB, MT-ND1, MT-ND2, MT-ND4,
MTATP6P1, MTND2P28, MTND4P12, MTRNR2L12, MTRNR2L8, MUC1, MUC5AC, MYADM, MYH9, MYL12A, MYOF, NCEH1, NCOA4, NHERF2, NT5C2, NTN4, OASL, ODC1, OSBPL3, PDLIM1, PERP, PHLDA2, PLAAT3, PLAC8, PLAT,
PLEK2, PLK2, PLLP, PLP2, PNP, PODXL, POLE3, PPA1, PPP1R15A, PSMD8, PTTG1IP, PTX3, PYGB, QSOX1, RDH10, REEP5, RHOC, RHPN2, RND3, RRAS2, RRM2, S100P, SBDS, SCP2, SDR16C5,
SEC14L1, SEC23B, SERP1, SERPINB5, SLC40A1, SLC4A11, SPINT1, SPINT2, SQOR, SQSTM1, SRGN, SRM, SRP54, SRXN1, STRA13, TACSTD2, TAGLN2, TAX1BP3, TCP1, TFF1, TFF2, THBS1, TIMP1, TIPARP, TM4SF1,
TMEM92, TMSB4X, TNS4, TPM1, TPM3, TPPP3, TRBC2, TSC22D1, TSPAN15, TSPAN7, TSPAN8, TUFT1, TXNRD1, UBASH3B, UBB, UBR4, UGDH, UGT1A6, UTP4, VCL, VDAC2, VSIR, YRDC, ZFAND2A, ZG16B
